Gene set: CUL5
Organism: Homo sapiens
Source: Harmonizome dataset CM4AI KOLF21J CRISPRi Gene Perturbation Atlas
Set type: gene perturbation
Association: gene-gene perturbation associations by differential expression of gene A following perturbation of gene B
Measurement: gene expression by RNA-seq
cullin 5.  (NCBI Entrez Gene Database, 8065)

Increased expression (286):
ENPP6 NANOS2 TMEM176B NXPH3 ZEB2 CD160 TOMM20L MYBPC3 DRICH1 OR10A2 APLN OR2AG1 ZNF560 CDKN2D GNLY IGFL4 ABCC3 LURAP1L PDE6A NYAP2 VTN CCSER2 CHRNG JAG2 WDR87
COLEC10 MS4A4E MS4A4A GIP GJB5 LRRC56 KCNJ2 C9orf152 RGPD8 RGPD4 KCNE2 CD68 C16orf86 ANKK1 TMEM89 DLL4 NPIPA7 TIMM8B STOML1 TAS2R10 PPWD1 PTGER2 NFAM1 SNX7 CC2D2B
GIMAP4 SLC23A1 KCNRG TRIM72 ARHGEF15 RFPL2 NRROS HAS1 ADAMTSL5 GUCY2F MPL ACKR5 CWF19L2 SLC2A5 CYP2C8 TMPRSS6 RAB36 ZNF441 LY6K GCSAM UGT2B4 ABCA8 ARL14EPL GATA4 PICALM
SIM1 TNNC1 PRR20G LRRC8C-DT LOC124903372 GREP1 SMIM35 SMIM31 CFAP276 H1-8 GK3 CCN5 H2BC1 SPATS1 SUCLG1 CNTN5 LTF DLK2 IFIT2 PTPRQ SPMAP1 CCDC81 PCDHA2 DDX43 RGS9BP
P2RY8 GJA4 SIX3 SIX2 HLF HRH4 PCDHB10 CCR6 PXDC1 NPIPB8 LRRC3C C7orf57 TMEM179 SCN7A PRRT1 GDF10 TFEC DMBX1 S1PR5 MSX1 ANXA13 COL7A1 CD28 FCN3 SLC6A20
CIDEA SPATA32 GABRD TBPL2 NGB GDPD4 APOF DUSP26 GP1BA OR4D6 MAPK11 TRPM2 CD27 LAMP3 GCM2 CLPSL1 CERCAM USP17L7 CARNS1 ABCA13 ABCA10 MC5R TPPP3 FOXP2 ANKRD55
GCOM1 CCDC27 POU2AF1 HSD17B1 ANKRD61 NOX1 PEBP4 CBX8 FAM163A CPA2 TDRD10 QNG1 BTNL9 GFI1B KCNK7 SPEF1 TEX12 OR56A1 OR56A4 GRIN3B TTC9B CEBPA CERKL BTNL8 ABTB1
MYH7B ZNF804B OPTC AIPL1 ETV2 WFDC13 CD36 AREG SLA IRX4 SLC36A2 BHMT SMCO2 GBX1 LRRN4 LAMB3 SLC22A6 RUNDC3B MYL4 LDHC DGCR6 ZNF774 PRCD TMEM156 GPR150
PSMA8 ARGFX CLCNKA PTCRA CD86 MMP12 TGM6 CCNI2 PADI1 IL17B OXER1 DNAH8 KCNK13 TRHR HMX2 TRIM7 RNASE9 KIAA0930 AFG3L2 CAMKK2 SENP3 NDUFB1 ATXN3 SPATA1 COG3
ATF6 ZNF43 ZMYM3 TENM1 SFXN1 CD151 WRNIP1 PTCHD4 INA PSME3IP1 ABCG4 SLC25A12 PLPP2 MTCH2 HIBCH JSRP1 PADI2 GLUL ECEL1 ACTL8 PLPP7 B4GALT7 SLC66A2 HNRNPLL EXOC3
FMN1 MKNK2 GAB2 UMAD1 BEX4 MSH3 IL1RAPL2 SLC43A1 SLC25A18 RCAN1 TMEM98 DHX30 GUSB ETV6 LRRC23 SPON1 TRMT13 CFAP251 TVP23C COQ2 TRPM3 HYCC1 VPS53 CADM4 KAZN
EEF1AKMT2 NFATC3 APOM SRSF4 CORT PRPF6 TRAF3 CAVIN3 HNRNPF SPTBN2 C10orf88

Decreased expression (130):
CLCF1, FRMD1, LIN28A, LIG4, UPB1, CRB2, ARID3A, G0S2, CD7, GAB3, SMKR1, RAB3A, CACNA2D4, CYP27B1, LGI2, SYCE3, PLK3, CBY3, ZNF324B, TNS2, GPR183, TNFAIP3, KCNH1, F10, COL4A3,
AXDND1, ITGA11, REC114, MXRA5, C1QTNF7, GDF5, RPGRIP1, SPATC1, ACSL6, FAM240C, HACL2, LEF1, CDK20, CUL5, POLR2G, LPIN3, MYH15, MTIF2, TMED6, ZFP57, CDH15, CD248, SMIM10L2A, CFP, SLC33A2,
COG8, UNC13D, UBR1, TMEM106A, LY6G5B, SLC52A3, IL13RA1, PXMP4, MYO3B, JAKMIP2, PNMA6A, SEMA3C, CCDC74B, CASP9, WWC3, LRRC4C, BOK, BLOC1S5, ECPAS, BCCIP, PABIR3, ZNF891, COL8A2, LRCH4, LOC124902694,
MFSD2B, CORO1B, STK32A, WNT9A, CASS4, H2BC7, TMEM234, SEMA5A, CLDN18, C11orf68, ANKS3, ZNF331, REST, GXYLT1, NUP210L, SIRAL1, HAPLN4, RBBP4, ZNF75D, CBX5, ESS2, BAK1, GPR27, SBNO2, SLF1,
RNF34, ARMC2, MAT1A, ADGRB1, NPTX1, PHYHD1, ARHGAP19, HEATR1, LCA5, ZNF112, CADM3, WDR82, NUCKS1, FEM1A, UBE2T, HSP90AB1, SRGAP3, PPIH, SLC35G1, CTDSPL2, GEMIN6, RARRES2, BCL2L2, GLP1R, GRHL1,
ATF4, STXBP6, CLDN11, ACACA, GET3
